Organism: Homo sapiens
Source: Enrichr library RummaGEO DrugPerturbations 2025
Set type: genes differentially expressed after treatment with a drug or compound
Resource: https://rummageo.com/

Up-regulated or higher (1384):
PBX1, BMPR1B, ARFGAP2, TBC1D9, PRSS8, ZNF793, ERC2, PPM1K, ANKS1B, INPPL1, ABCA2, TRAPPC10, MFSD1, NPNT, TRPM7, CHFR, PCDHB13, CNNM4, NCKAP5L, ALS2CL, ZNF616, ZNF417, CAPN8, ARRDC1, TFAP2A,
MTMR14, TIGD7, NFKBIZ, CAPN14, WWOX, DOCK6, KRTAP5-2, PTK6, ITPR2, IL15RA, GOLGA2, EME2, LDHD, CHIC1, FHDC1, MON2, RPRM, NOXA1, ZNF732, ZNF429, ZNF311, PHF11, ANO8, CYP4F11, ZNF614,
TNRC18, NCAM2, PDIA2, PCDHGA7, ASL, TYSND1, NELFCD, RSF1, SLC35C1, CLDN1, KCNH7, CCDC9B, ZNF223, PKP1, TSPYL5, ANXA9, MXD1, AMIGO1, GDF15, ZNF337, ROBO1, POF1B, BCAS3, PCDHA8, STC2,
AREG, SLC12A9, ADGRB2, ZNF785, RUNX1, MACROD2, EPM2AIP1, KIAA0513, VTCN1, GUK1, PAH, PNPLA7, ZNF248, VGLL4, BRINP2, GREP1, AKTIP, SLC16A14, CDH18, FBXO25, PLEKHA7, GPRASP1, SSPN, FRS2, KRABD3,
MAML3, THEM5, CLCF1, AJM1, ADAM8, RTN4RL1, MBD5, CTSH, ZNF765, ANKRD23, RNF19A, ARFGEF3, SLC29A3, PCF11, SLC50A1, PGR, ZNF350, ANK3, HCAR1, TXNIP, HCN2, PYROXD2, OLFM1, CCDC78, KCNMA1,
ANO10, CALML5, CERCAM, TRMT2B, DLX1, SLC25A25, SLC27A5, ZNF586, ZNF418, IDUA, TCHH, HLA-DRB5, NCKAP5, ERBB3, L1CAM, COBL, MICALL2, SRCIN1, BRME1, RNFT1, ZNF595, TDRKH, RBL2, INTS6L, TOM1L2,
RPL39L, CACNB3, PHF21B, CUX1, TTC31, HIP1, NR2F2, PKMYT1, VPS9D1, TSPAN13, IQCE, CACNG4, CACNG1, CARD14, ZNF710, RAB11FIP4, ZNF416, H2BC26, CYP2J2, RANBP17, P2RY6, C2orf15, ZNF17, ANKHD1, ADCY1,
GCNT2, ROGDI, RGL2, COL5A3, BACE1, TUFT1, RERGL, ZNF117, CHGA, POLR2J3, DNASE2, NPIPB15, PPP1R26, PODXL2, PLGLB2, ZNF700, ELAPOR1, TOGARAM1, TUSC1, RAB17, DMTF1, OSBPL2, MED22, MBOAT7, SH3GLB2,
NAA40, GCC2, PPM1L, NAALADL2, SHFL, SULF1, ACP3, ZMYND8, ZNF845, MISP, FGD4, TCEA2, FXYD3, CNOT12, RELL2, NMRK1, SLC16A2, ZNF284, AGBL2, CCR7, GLCCI1, TP53I11, AP1M2, SESTD1, ULK1,
ZMAT3, SQLE, PTPRQ, PCDH1, RALGPS1, PSMD6, H2AC6, SPINT2, RBM47, ZNF804B, EMP2, ZNF316, MPP7, HENMT1, VSIG10, IGSF3, SHH, BSPRY, OR8G3, PCP4, RETREG1, ANKRD30A, PLG, NPDC1, CD22,
EPOR, EFNA1, STX16, BTBD8, ACBD5, WDR37, C2orf68, GPR37L1, GPR153, PIK3C2G, CACNA1D, DAAM1, SLITRK1, KRT15, TIMP3, GSE1, ITPKB, NEXMIF, ANKAR, USP8, B3GALNT1, FAM111A, AP3B2, APBA1, SLC1A2,
ITGB4, SLC16A6, PDZD4, KCNMB3, ABCB11, PLEKHA6, KCNK6, C21orf58, TSC22D3, SLC6A14, CRACR2B, RPS6KB2, CHD6, KCNC3, MAGED1, ATP9A, PRRG4, ANKIB1, HDHD3, ZNF335, ZNF43, ZFP36, ODF2, ICAM1, UBE2QL1,
KCNF1, FBRS, GALNT3, AARS1, LIPH, DOCK5, HEXA, ARMCX3, NUMA1, PEDS1, TSLIG3C, LRCH4, PPM1D, SDK1, PLEKHH3, JAKMIP3, BRWD1, COL5A1, KCNJ3, SLC25A16, CLN3, GAB2, SLC34A3, EPS8L2, ZNF134,
MSMB, ATP8B1, ABAT, ZNF155, VLDLR, FKBP15, C11orf52, C1QTNF6, H2BC21, FLYWCH1, ELOVL2, GM2A, ARFRP1, PABPC1L, PPM1E, NTN4, VIPR1, CLCC1, TM7SF3, PRICKLE2, AGTR2, MISP3, TRIM45, SUCO, BCAS1,
MPZL3, ATP2C2, ATXN1, TCEA3, TMEM45B, LIMA1, SLC25A2, LTO1, SNX29, AP4E1, PHLDA3, TPO, MYB, ZNF816, GALNT6, SCAND3, RAB26, PCK2, ZNF433, HS6ST3, ZFP30, FAM185A, EEIG1, GRIN2C, SLURP1,
H2AC4, FASN, PPP1R13L, ZNF274, ANKRD18B, TWIST1, HOMER2, LMO7, ZNF613, DNMT3A, ZNF331, VPS11, PCDH8, ZNF141, MAG, ZNF813, CDC50B, CD24, MYEF2, ZDHHC9, UPK3B, ZNF75A, MGAT5B, TMEM164, RINL,
ZNF776, ZIC1, RNF121, TLE1, GHR, EPAS1, SLC27A3, AP4B1, DTNA, FGFR3, CRAMP1, CHST8, TCEAL1, PKDCC, PCDH9, PIGQ, SPTSSB, EML2, OLFM3, PARD6B, ZNF580, CTTN, LGALS12, LRFN2, TGFB3,
INO80B, PLPPR2, CDYL2, EPHB3, PFKL, CYP2B6, TMC4, PGAP3, TMEM64, CCPG1, FOXA1, NR4A2, PTGFRN, SYTL5, F7, LYPD6B, ZYG11A, SHISA2, GRB7, XBP1, CRISP3, TMEM268, FLT4, SPATA2, TMEM184A,
MPZL2, ADA, RNF208, GAD1, EMC3, TUBD1, ESRP1, INPP4B, SPDEF, MRPL55, ST3GAL1, TUBB8, SLC12A5, E2F6, CYRIA, THBS1, H4C15, MATK, DTX2, GPR143, GCA, REEP1, SEZ6L2, DOK7, SLC24A3,
ITPRID1, CDSN, PLPP5, SDC1, SERTAD4, ABCG2, JARID2, TMEM184C, OSR2, CABLES2, SLC9A7, TRIM33, MGAT4A, PLXNA4, WWC3, ZNF256, PPL, ALDH3A1, GADD45G, PDPK1, WNT5A, GMEB2, DOCK8, EHMT1, ASTN2,
ITPKC, GRB14, GTF3C5, PSG4, EPHA3, FAM111B, MALRD1, NEK6, RIBC2, LACC1, ATPSCKMT, ALDH3B2, TUSC3, PCDHB6, MYL5, VASN, BNC1, ZBTB26, OCLN, PCDHB5, NNT, TFPT, ZNF774, PRSS22, KRTAP5-1,
CNOT3, GRHL2, GPR176, RAB30, PLCB4, CCDC120, ZNF382, ZMIZ2, ZMYM2, ABCA5, NCOR2, OR10D3, OSGIN1, RDH13, NRP1, MGLL, FSTL4, FZR1, SPART, SGCG, SHANK2, LNX1, SYTL1, SGMS1, EPHA6,
DGKE, DYNLRB2, MAP7, HTRA1, TRIM6-TRIM34, LAMA4, GPRC5A, AMIGO2, MCMDC2, PPP1R3B, GRID2, SFMBT2, MUC1, ZNF606, TMEM154, KIFC2, FUT8, YBX2, PIK3IP1, KREMEN2, TP53INP1, MYO5C, SLITRK6, ACHE, EMSY,
ZBTB7B, ALG10B, CACNA1H, SPATA13, SH3BP5, SPOCD1, PATJ, IKBKG, ACTR1B, FRMD6, SUSD2, PIK3R3, CGAS, SYNE2, MAGIX, PKP4, CDC42BPG, DLG1, PI4KB, GPR27, SPHK1, CASKIN2, ZNF239, ZFP90, TFAP2C,
ZNF681, GREB1, C14orf132, ZNF100, CAPN15, ZNF253, TEDDM1, GBP2, UFL1, H1-3, PDGFB, HSPA6, ZNF514, SCNN1A, LARGE1, TMPRSS2, ATOSA, TFF3, FAM168A, ZNF687, PRKCI, DCDC2, SCCPDH, FTCDNL1, NCOA3,
RNF223, ABCA3, ELF3, DSCAML1, TTC6, ASCL2, LIME1, POU2AF3, ZNF83, CORO1B, DTX3, ATOH8, TMEM150C, GCGR, ARMC9, NAPB, QNG1, ZNF875, SBNO2, CATSPERG, INHA, ZNF28, MIEF2, CFAP410, RALGDS,
ZNF467, FMN1, EVPLL, PRRT1B, ARRDC4, GOLGA7B, BCL6, GSTT1, LRRC51, SYK, YY2, WIPF1, USP32, FAM110B, APPBP2, CXCL12, KDM2A, MINDY1, QPRT, ZNF446, SESN1, ATL3, NOVA1, RFTN1, OR10T2,
SLIT2, CA12, ZNF440, GSAP, FA2H, CEACAM6, ZNF75D, INHBB, DNASE1L2, MAGEH1, TJP3, CTSD, GTF2IRD2B, TSKU, TPBG, SERINC3, UAP1L1, ZNF425, THBS3, MIMS2, OR8B3, VSIG10L, SSBP2, AKAP8L, RBPMS,
PGPEP1, NPL, ZNF432, RASGRP1, ZHX2, INKA2, RAB40C, GRHL1, PLEKHN1, CREB3L2, CCN5, CCDC183, TNK2, CLDN4, JUP, ZNF287, FASLG, SULF2, EXO5, YPEL3, TDRD1, ZNF304, FIGN, MAP10, PDXK,
BCAM, MAN2B1, LDAF1, KLHL35, PPP1R3C, PPP1R3D, RND3, ZNF530, ZNF222, EEIG2, EPS8L1, ZNF211, ZNF493, ARMCX6, ZNF804A, AKAP9, ATP2A3, TMPRSS3, APOBR, ZDHHC24, ALKBH6, BICDL1, CYP19A1, ZNF578, MAP3K8,
PCDHGB6, EFR3B, TMEM125, N4BP2L2, NIPAL2, SKIL, MID2, ZNF84, ARHGEF10L, A1BG, HIPK1, ATP1B1, MTUS1, LRIG1, DNM2, CD58, ACSS1, IFIH1, TTC39B, PPM1H, SLC25A35, CPAMD8, SEMA3C, TMEM116, NOTCH3,
TBX2, VIPR2, EVL, EPB41L5, DVL3, ZNF862, EXD3, AGMAT, RIMKLB, IQCN, HOOK2, CCDC63, PBXIP1, OBSL1, STARD10, BRINP3, CADPS, NRCAM, ZNF630, HFE, SLC9A2, PPP1R3E, SELENBP1, PHF21A, SHROOM2,
DNASE1, MBNL2, AQP3, KYNU, SYTL2, MYLIP, RTKN, S1PR3, C5orf63, ATP6V1B1, BEX5, NUCB2, JAK2, ACP6, PPM1J, CDH15, NFATC2, DIP2A, FMNL3, PCDHB4, ZNF544, ABCC8, C5AR2, TXNDC16, PSG9,
THEM6, LFNG, UCP2, ZNF772, PIAS3, BATF, NSUN7, ABCA12, ARL6IP5, LRATD1, VN1R1, BACE2, ZNF91, ZNF266, RMND5B, HR, SLC12A1, ARHGAP1, IFT140, PLA2R1, PCDH10, PCDHA10, ZNF160, WNT11, PMEPA1,
ZNF345, KRABD5, PROM2, ITGB6, FAM246C, CAMSAP3, SH2B1, KDM7A, ZNF540, MDM2, SLCO4C1, THSD4, WBP1, PTPRE, NHLRC3, LRFN5, TSPAN15, NPEPL1, SPDYE18, ZNF136, MTSS1, RBBP8NL, PTPRG, ADAMTS19, SLC35F5,
SCUBE2, SPESP1, SLC15A2, OGG1, PCDHA7, ZNF571, DSCAM, ZNF354C, TRIM37, ACTL10, TMEM254, MMP17, STOM, GPR87, CLDN7, CREBZF, WDR97, MUC5AC, BAZ2B, MACC1, TEX14, VAV2, NRIP1, TGFBI, YIPF2,
HDGFL3, GATAD1, SFXN5, DENND1A, ST6GALNAC2, CREB3L4, IGFBP5, THNSL2, PLEKHH2, SPPL2A, REPS2, TENM4, RNASET2, DOCK2, BIRC7, CACFD1, MYO15B, RNF152, DNM1, STPG3, DUSP8, FBXW10B, SLC46A3, SH3YL1, ADCY9,
CIAO3, GALNT14, ZNF217, IL18, PISD, SUPT7L, WNT3A, TELO2, RNF103, ZNF791, ALOX15, IL17RC, IKZF2, TMPRSS13, ZNF485, PTPRJ, PIK3R1, RAB27B, SUSD4, GLI3, N4BP3, EDN2, SPATA18, TBX6, SDC4,
SYTL4, MAN1A1, POGZ, ZNF879, NRSN2, PRXL2A, MZF1, PCDHGC3, PDE4DIP, ERBB4, HBP1, TRIM62, CAPN13, ZNF789, GFRA1, XKR6, ZNF564, ERMP1, HOXC11, HMGCLL1, GJC2, MAST4, SLC44A2, CGN, CDC42SE1,
PRLR, SLC2A10, CPNE4, STAP2, AGR3, GPER1, SMIM14, FLVCR2, LXN, BRIP1, VMP1, CLMN, BMPR2, RPS6KB1, LYZL2, ANXA2R, NETO2, ZNF229, ARHGDIG, CASZ1, CSDE1, ABCD1, RXRA, NINJ1, NXPH3,
RABL6, MNX1, TMT1A, HSH2D, SCX, ARHGEF26, TSC2, CGREF1, RABGAP1, IRF9, UBE3B, NEDD9, ABHD11, AHRR, ZG16B, RHOT2, TDRD5, FAM234A, FRMD3, CYP1B1, FIBCD1, ZNF93, CRELD1, PRSS27, ZNF185,
RGS6, ZNF550, ESPN, ABCG1, DHRS1, PLXDC2, DECR2, ZNF585A, PCSK4, KIAA1217, AP5Z1, GNA14, HEATR6, H3-7, SLCO3A1, UBL4A, TINCR, UBALD1, ERG, AGR2, DRD1, NHSL3, SVOPL, H2AJ, LYPD3,
HID1, ZNF44, EBF1, PCDHGA6, COBLL1, ARHGAP32, EFNA5, ZER1, HDAC11, INSYN1, METRN, ZNF529, LRRC56, BMP7, SYNJ1, ABHD12, PACS1, SEMA6D, KCNH8, ZNF888, TMEM229B, TP53TG3F, FMNL1, LYPD6, ST8SIA6,
SEMA4C, IFITM10, ZNF354B, GPRIN3, TMEM134, TTC39A, CRYBG1, NADSYN1, KCNK15, HPDL, SIGIRR, RHOBTB1, ZNF736, TAC4, ZNF420, ZNF547, ARHGEF16, TPTE, PSD4, ZNF419, ICA1, ACTR3C, SVIL, SAMD10, COL28A1,
ACP2, FRMD4A, TJP2, ACBD4, ADRA2C, TESMIN, PLBD1, RAB15, DDR1, PTPN13, RIMS4, CAB39L, SMARCA2, LMF1, DOP1B, TRIM56, ZNF268, ABCC5, ZFP3, BLK, SEMA4A, HAGHL, SOX3, PLXNB3, RIPOR3,
SYCP2, ORAI3, SCIN, ZNF569, FGD3, SYT1, ZNF444, OR8G5, TUG1, CTNND2, PCOLCE, TOR2A, TMEM205, ATG4B, TNFRSF1A, DENND2D, ZNF10, PREX1, TYK2, BICDL2, TM7SF2, RPSA2, FZD8, SAMD11, ZNF213,
ADCY5, DNAH7, GLDN, CDK18, EMX1, ZNF525, PXDN, SLC39A1, USP35, SYT12, ZNF257, C19orf18, TIPE3, DACH1, ADGRG1, TCAF2, ZNF516, CYB561, H2AC11, LLGL2, PCDHB14, C2CD4D, ZNF107, SPECC1, ST3GAL4,
RLN2, ALPK3, DYNC2I1, MYO6, ZNF570, ZNF799, ZNF549, ENTPD2, FAM110C, RAD9A, SLC38A1, H2BC4, CDPF1, PDE5A, CADM1, SPARCL1, DDB2, ZHX3, ALAD, ZNF790, LRSAM1, KRT80, CPT1A, C1orf56, ZNF761,
CBFA2T3, TRPM4, CIART, ZNF528, RASEF, ZNF836, ZNF718, CSH2, ZNF605, DHTKD1, ACKR3, WHRN, HLTF, CA4, KLK5, UPK2, PAPSS2, UGCG, NOL4L, DEGS2, ENTPD8, MUC16, OR10K2, BAMBI, PCDHAC2,
KDM5B, NBPF4, CLEC3A, ZNF548, LOC102724560, TAFA5, NUP210L, MMP12, KLK11, TACSTD2, BLNK, CATSPER2, H2BC9, COQ4, ZNF234, CCDC170, FAM174B, FOXP1, RNF144B, LPIN3, ZNF730, LURAP1L, ADGRD1, MITD1, ZNF404,
CHEK2, IGFBP4, C6orf141, NRG3, ZNF260, HMCN1, LRATD2, WNT7B, SLC44A1, CD302, CLDN3, ANKRD39, AMZ1, HSD3B7, SIKE1, SUSD6, MTMR11, PCDHA12, MMP16, GSN, ZNF324, PDZRN3, H3C7, EDN1, SERINC2,
CASD1, CELSR1, RAB39B, ZNF600, SLC66A3, PRRG2, TM2D1, SEMA3B, NECTIN4, OVOL1, CCDC159, SYT10, PCP2, ZNF611, CARNS1, PRLH, MUC5B, RHBDF1, BCL3, XNDC1N, TMEM87B, TRPS1, POC1B-GALNT4, MEGF9, PER3,
TC2N, KLC4, MCRIP2, BASP1, SHISA9, CAMK2B, FGF11, CDH11, MANSC1, EFEMP1, CD177, PLPP6, IGF1R, PRMT9, GATA3, TMEM232, U2AF1L4, ADM2, ARAP1, ESRP2, ATG16L2, IRX2, SPAG4, ZNF808, ARFGAP1,
ADGRB1, ZNF140, ZBTB42, ZNF587B, LRP5, MLPH, ZNF737, LNP1, KAZALD1, FAM3A, BTG2, SSH3, PRRT3, SOX13, YPEL2, KMT5C, DPAGT1, SEC16A, MAFB, PEX11A, TMPRSS4, SLC37A1, ESR1, GRM4, ZNF506,
GMIP, CERS2, GPRIN1, TBC1D10A, BORCS8, SLC7A2, MARVELD3, ZNF154, ZNF585B, CCDC7, EHD3, RHPN1, ZNF726, CLDN9, EPN3, SCART1, DUSP16, ZNF850, ZNF329, DNASE1L1, SIDT1, DGKZ, WHAMM, MEGF6, POLD4,
TBC1D13, TBC1D17, VPS45, TSEN54, RET, ZIC4, CROT, SEMA3F, KRT78

Down-regulated or lower (1633):
MAP1S, PAQR5, ASB1, TCF12, GMNN, HECW1, RAB38, SPARC, DNAH14, PLAGL1, SYN2, NGEF, RANGAP1, CDC25A, BRIP1, EXPH5, NUP85, ZC3H12C, CECR2, PGAP4, KIF21A, PPP1R9B, ROBO3, LRRC8C, TIPE1,
PPP5C, HSP90AB1, CEP78, QRICH2, F13B, CYP27B1, GART, SMIM10, GRAMD2A, UBAP2, UBE2O, TMEM225B, ASPH, BMAL1, SLC36A4, FZR1, SOX9, ADRA1B, GABARAPL1, ST6GALNAC3, LCOR, MOCS1, CNTNAP3, L3MBTL3, CHRFAM7A,
NFATC4, TBC1D3D, SAXO2, TUB, GLYCTK, ABCC2, M1AP, SMPX, KCNQ2, NAGS, LIPE, ZFTA, UNC13A, MAP4K4, FSCN1, BMP4, HASPIN, SERPINE2, RBM28, USP9X, KIF18B, F2RL1, METTL8, NOP14, EDA,
KLHL11, THOP1, DVL1, MLXIP, DIS3L2, CHAF1A, KCNH2, HHEX, TXLNB, CD19, MAGEB17, ZNF124, PTPN21, CDC42BPA, MTAP, TCOF1, MAGEB2, NLRP1, WDR12, TP53BP2, ALDH2, NAV1, MLH3, VCPIP1, USP36,
POLDIP3, ENO1, PLS3, MAP7D3, PCOLCE2, LZTS2, RND2, WDFY1, AP2B1, PGBD1, RBM19, RNF38, DOCK9, LRIG3, PHLDB2, PLA2G3, BEND7, LTK, KRTAP4-12, PEX5, PLAT, TAF1D, CRYBG3, AFMID, KAT2A,
RHBDD1, TNFSF9, MSLN, TNPO3, MFAP2, RNF141, TLN1, KIF2C, SHLD2, C1RL, PMAIP1, KRTAP2-3, USPL1, TMOD2, ELAC2, SLC45A4, TOR4A, LZTS1, STARD9, IGF2, PKIA, TBC1D14, GPA33, UGT8, GPCPD1,
IMPA1, AMPD3, FAM149A, ANKRD13A, ZNF215, BMERB1, FYN, KIRREL1, MSI1, CHST11, CDCA2, DHX30, WDR82, BDNF, FAM90A1, KCTD2, MCTP2, APOBEC3F, ACSL4, HEYL, ITGAE, KRT38, CORO6, RAB35, SMARCAD1,
FAM161A, ZFHX4, ZBTB44, CYP2U1, LIX1L, H2BW2, MYO1E, LLGL1, SH3KBP1, HMGN5, PM20D1, FGF19, ADD3, USH1C, CDKAL1, ELP3, FOXRED1, HLA-DRA, TEAD2, EGR4, NRXN2, KLF7, GAS7, NPAS4, FASTKD2,
ABCC4, YEATS2, SNX7, SYNE3, DCTN4, F2R, CACNA1B, NXN, DNAJC5, SLF2, SYN3, QTRT2, B4GALNT3, PPARD, RRM1, CSPP1, PM20D2, NOC3L, CAMKK1, OSBPL3, DCBLD2, FBXO41, SNPH, CXXC1, CCDC88B,
MSTO1, RNF216, EDA2R, MAGEB1, TRAIP, TWNK, WDR72, CYTH3, LPAR3, TLX3, POLR1B, RBM12B, GFPT2, CNKSR3, SH2D2A, MARCHF8, TMEM121B, OAT, ACADS, IRAG1, NLRP14, TES, PLPPR4, XPO5, WLS,
SRSF2, LYVE1, DNAJC5G, VCP, HACE1, PRKCQ, SLC25A37, ZNF608, PEX6, ZFP37, TTL, CPO, NCAPD2, ZC4H2, PRKD3, NOP56, ZC2HC1C, HMGXB4, OXCT1, MRPS27, DUSP7, FAM13A, RAB34, CXADR, HMGCS1,
RPAIN, RELB, CNDP2, CYP24A1, RACGAP1, CSMD3, CD40, CRTAC1, RMC1, PIGW, CKAP2L, HDHD5, PARVA, UBASH3B, PRMT2IP, HFM1, XPO4, EPHA2, FASTKD1, DDN, GRID1, AOC2, AP3M2, FERMT2, PSMD1,
POLR1E, ARAP2, PRKCSH, NFXL1, FGF9, CSAG1, IFNLR1, NUFIP2, SLC27A6, SRSF11, PYDC1, NME5, CNTNAP3B, TRIM7, SHANK3, VPS26B, FBLN1, ALPK2, LRRK1, SMC5, SAFB, PDLIM3, HDLBP, FBN3, SELENON,
TP73, SLC16A5, TOX2, TRIM10, GSDME, KCNG1, KCNN1, SHCBP1, DCP1A, SCN3A, FAM171A1, GNPAT, PDCD11, IFNE, PRR36, RASSF2, MPP2, ERCC6L, GALM, SCN5A, ITSN1, PDGFRB, C3orf52, DKK1, APLF,
PHF10, HAUS6, MTCL1, IGFBP7, TIMM44, DGKG, ACTR5, CWC25, BUB1, EXTL2, NANOS3, SERPINB9, RNF144A, ANKRD40, MAGEA3, RGS5, HEATR1, MYEOV, CAMK2D, NRG1, ARHGAP23, HMSD, OSBP, URGCP, TCF7,
KIF5A, TIGIT, NALF2, PARP4, PWWP3B, UNC5CL, JADE1, YPEL4, NFIX, ELAPOR2, LARGE2, NEFL, GBA2, MSRB3, ACVR2B, CLDN2, HTRA3, ARL14EPL, EREG, KRTAP4-11, DOC2B, IZUMO3, CACHD1, GUF1, CHSY3,
MFAP1, ZNF483, MYT1, IL7R, ARHGEF4, CPXM1, DVL2, NAV3, CPVL, ZCCHC12, NUP133, ICE2, UTP25, CLDND1, PCSK9, DHX33, CARMIL2, RAB3GAP2, DENND5B, ZNF559, POMK, NOM1, TFB1M, THOC5, SRC,
GOLM1, RAD54L2, SP100, XRN2, DNAJB5, SLC9C1, UNC13B, PLCB2, ITPRIPL2, TSLP, CD164L2, PRKDC, KLF14, USP19, CDK11B, SOX8, MYH3, ELFN2, ADAP2, RCBTB2, ZBTB39, FAM110A, ITGA6, MYRF, KRT23,
SH3PXD2A, TERT, DUS3L, ZNF474, NPPC, DLST, HYCC1, MCM7, HOXA11, PLCG2, NSMAF, RANGRF, CAVIN1, IKZF5, DIRAS1, NUP98, HNRNPM, APOC1, DHX9, FBXO42, SAT2, ISL2, PALLD, MSANTD3-TMEFF1, SLC9B2,
OR51B2, GPR63, NSUN2, SH3PXD2B, SIPA1, ASB12, BRWD3, FEZF1, FAM229A, CYP2C8, ZNF286A, HOXB6, KANSL1, PRCD, XAB2, NPW, ZNF317, IL12A, AKR1B1, DUSP6, IL22RA1, BBS7, TRIM68, BMP2K, SUZ12,
CPNE7, FUOM, COL6A1, PUS7, ANXA6, CRY1, RIN1, SLC25A12, SLC22A31, FSD1L, DDX24, SLC39A4, KLHL2, LPCAT2, FBXO21, DDB1, CXCL3, POLA1, ZKSCAN3, SLC10A4, ZNF469, ZNF326, RGS14, BUB1B, SLC25A15,
ANKRD33B, SLC26A4, CTDSPL, STRIP2, PER1, GFY, FLII, EMG1, CHRNB1, CD83, ARHGAP22, PLK1, YTHDC2, POLR3G, ALCAM, SULT4A1, NID1, NLE1, SACM1L, HIF1AN, ZDHHC2, SH2D5, TRABD, DHX35, ARNT2,
ACSS2, VPS53, GRB10, STAT6, SOBP, KLK1, PIK3R5, ETV3, DDX42, OTX1, ITM2C, ALKBH1, ZNF532, GNL3L, FPGT-TNNI3K, RAB11FIP2, SYCP2L, KLHL29, PRPF8, LYN, ZNF711, GNG4, ARHGEF2, CDX2, DNMBP,
XPNPEP3, CCDC82, DIS3, NR5A2, ERRFI1, MYO7A, ARHGEF19, SLC4A4, GARRE1, HGS, CNTROB, CALD1, MTBP, MAGEA9, SF3A2, FBXL13, GEMIN4, KLHL18, ARHGAP29, RAB36, CEP112, SP8, SMARCD3, FOSL1, SEPTIN5,
PRAG1, GTF2F1, ADGRF1, ERO1A, RAC2, SMAD4, CNTLN, LRRC57, ZIC2, MALL, CFAP418, SUPT6H, PNPLA3, LATS1, DSE, ACO1, SRMS, DPF2, GALP, MEX3A, AGL, FGF13, POU4F1, KLF13, MAPKAPK3,
BTNL9, ZMYM1, KCNQ1, MUSK, DRC8, BAIAP2, CACNG7, MYBBP1A, INTU, QRICH1, PRR22, KRT39, CLIP2, NGFR, ADGRA3, SMYD2, TXLNG, ULBP3, MMP14, GOLGA8B, ITGB8, SEPTIN11, TUBGCP4, KDR, NOL9,
CGB2, TUBB3, YTHDF3, CHMP7, GPAT2, TRIB2, RLIM, RAET1E, SRP68, EXOC6B, DPF1, INKA1, KRT36, HSD17B11, TIMELESS, APOE, HLA-DRB3, MAFG, RAVER2, METTL16, GNAI1, IFT74, S100A6, PSIP1, C9orf72,
LY6K, TOP1MT, VAV1, SSX2IP, MPG, PRRX2, INO80, RRP9, ZFP36L1, E2F2, KIF14, ZNF74, DPH2, HSPA12A, PLEKHG6, TAS2R8, FAM169A, DIS3L, MYL9, PRKAA2, DDX46, KLHL15, CNN3, CLPB, KHDC1,
TMEM74, KLRC2, SCLY, ZXDB, SMC1A, ESPL1, BRCA1, VN1R5, KRTAP3-2, URB2, IRS4, NCAPD3, FBXO30, PORCN, KCNK5, CA8, HSD17B7, GJA3, MTARC2, NPLOC4, MED24, AMER1, FLOT2, SERTAD2, ADAMTS10,
SPATA6, NUP205, RPAP1, FOXL1, PHF7, KIF16B, AXIN2, G2E3, RNASE1, CAMK4, HOXB9, DDX10, LDHB, TUBA1A, SLC44A5, MRE11, S100A5, RBFA, SLC1A1, MARK1, RIC8B, TAMALIN, MAP4K2, MINDY4, HMGXB3,
ANXA1, MAP1B, CCDC137, HOXB4, NCAPG, ADNP2, GRK3, ZBED4, GSTP1, MYC, SYN1, ARHGAP4, GSTA3, PWP1, INPP1, CCDC136, MMS22L, AGO3, DBN1, NCAPH, GAREM2, UTP6, RPP14, DGCR8, WDR36,
KIRREL2, RBM26, MFN2, RASSF3, BTG3, CREB3L1, CDC7, PPRC1, FXYD5, RBFOX2, LGALS3BP, NKD1, CNRIP1, TOE1, KIF3A, MAGEA12, E2F5, CCNF, SPA17, CYP26B1, RTTN, ATAD3A, SERPINB8, IRAK2, PHACTR4,
SFT2D2, AXDND1, INPP5K, ZZZ3, PARP8, MAGEA9B, RIOX2, RCAN2, PER2, NRF1, DDX56, TUT4, DYRK3, SDHAF3, STARD8, TLL1, KAT14, SOX30, PPP1R14C, FAM120B, CCDC138, RNF19B, INO80D, OLFML2A, VIM,
FOXE1, CAPN3, TDRD6, PALS2, P3H3, STING1, GPR173, KIF1B, PSMD2, TNFAIP2, IL4R, TTC7B, GRWD1, L3MBTL2, SGTB, HHLA1, WWC2, STARD4, MAPK8IP2, FANCE, HLF, CAPN2, NKD2, AXL, NDEL1,
MTMR1, CLCN1, DDX54, PLK4, ITPRIPL1, SLC35F3, LRRC37B, PLAA, EMP1, NEK11, SP140L, COL6A2, SMARCC1, PSME4, CMTM3, DUSP9, PLPP6, COG2, ETV1, FBXO5, RPS6KA3, CHODL, PHLDA1, GJD3, CCAR2,
MYH15, C18orf54, C1orf115, NPAS2, LRRC58, KATNAL1, SHROOM1, CTTNBP2, IFT56, DAB2, C19orf84, CASP2, SRSF10, CRLF3, RUNX3, SIRPA, RASL11A, CFL2, COQ10A, PRRG1, ZNF518B, ARHGEF18, DHDDS, MEF2C, ARHGEF7,
ODF2L, ZKSCAN2, ZNF827, ARSJ, CPNE8, CHST3, CDK14, SEMA3A, PDHX, WRAP53, HOXA9, SACK1F, PCID2, HOXB3, DPYSL2, SLC19A1, PLA2G4A, SATB2, AKAP12, MMP11, ANKRD63, RFLNB, MAGEA2, SPEM3, FMNL3,
DGKA, EME1, CEP170, MCM4, THBS4, FBXO31, FRMD5, AOC3, WASHC1, INHBE, NCBP3, PDGFC, TBCD, POLR2B, NMU, ARIH2, NOTUM, HAL, CDC27, EHD4, HTR7, PATL1, ANKH, NPHP1, ANKRD37,
CEP72, TYR, NT5C3B, PHYHD1, EHD2, ABCD3, DNAL1, RNF125, ANO1, ARHGAP19, SLC38A1, NOP2, DENND6A, DPYSL5, ATAD5, AFG2B, PLK3, IGF2BP2, SRPK1, ANO9, ABCB10, GEMIN5, ARL16, ZNF496, ANGEL2,
KBTBD8, ZIM3, STK4, UNC119, GALNT12, MVK, PITRM1, TJAP1, SDR42E1, PLEKHA4, SLC35B4, SLC4A3, CADPS2, RAI14, LRPPRC, RIPK1, KRT31, ANK2, ERVMER34-1, PALD1, ETV5, MTR, CRACD, TAF2, RCBTB1,
KDM5C, ABL2, STIMATE-MUSTN1, SLC17A9, CDKN2A, ALDOC, BMP5, TUBGCP5, CREB3L3, PIP4K2B, PLCE1, ZFAND4, HAUS2, DRP2, QTGAL, SLC7A8, MCOLN2, ARL17B, CA13, PPP1R15A, ERCC2, FANCB, ACLY, RAD50, SLCO1B3,
DDX52, USP24, CAPRIN2, KPNB1, G3BP1, ZBED2, CKB, TCF7L2, ALS2, TNFRSF10D, IP6K1, GPATCH4, TUBB4A, IDE, CLCNKB, RAPGEF5, SEPTIN6, PRKX, TMEM98, ONECUT2, TCEAL9, SORD, GLIPR1, GOSR1, CCT3,
LBR, FANCC, PRKACB, CDC42EP3, LPIN1, GNE, SH3D19, ANAPC1, DNAJC11, CELF2, RAP1GAP2, HLA-B, CFAP91, NOCT, SOAT1, DSC3, SYDE1, MAGEB18, KRT37, PRDM11, ERFE, MMACHC, MAOA, NR4A1, SHISA8,
EXOC8, DBT, GPRIN1, ZEB1, PLAU, MCMBP, SORBS3, LONRF3, C2orf78, ARAP3, DCAF1, ULBP2, KIF4A, MYBL1, ANLN, FEM1C, ENGASE, KLHL21, ZNF644, ASAP1, TNS4, DDHD2, ZNF214, TTC38, PFAS,
SDAD1, MTHFD1L, TRDMT1, DEPDC1, KIFC3, FMNL2, ASH2L, FSD1, NHEJ1, SCML2, PPFIBP1, NMT2, ANKS6, QSER1, PROS1, IMPDH2, TSPAN18, CUEDC1, SF3A1, LHX5, EZR, BLMH, AMOTL2, IPO11, CYP2S1,
GIT2, STEAP2, CCDC88A, BEX2, ENPP4, MT1E, KCNH3, TBCEL, EEPD1, BATF3, CENPV, ISL1, KIF23, MIIP, EPHX2, CHUK, KDM2B, WDR3, TNIK, NUP93, LRWD1, ADAMTS2, METTL1, BAIAP2L1, RECK,
SMU1, SSRP1, TRPC5OS, UBA1, SMURF2, CCDC106, MCAM, TRIM15, TRIML2, DHX58, DCLK1, DRAXIN, GZMB, ZCCHC24, CASP10, MORC4, RPAP2, TBC1D31, KLC1, ELMOD1, AGPS, CAVIN3, UTP20, FERMT1, ILKAP,
ZFX, GPATCH2L, SLC25A21, GSTT2B, TFB2M, C3orf18, DUSP5, NDUFAF4, USP37, RGS9BP, MATCAP2, CFAP263, NECTIN3, PALM2AKAP2, FUT4, FOCAD, KITLG, IRAK1BP1, USP11, RRP12, IPO9, SLC43A3, PRMT5, NAT10, MED17,
PPP1R1A, TRIM6-TRIM34, KLF6, VTI1A, SPRED1, MDFI, ZNF367, PAFAH1B1, DHX8, INTS7, SEC22C, CLUH, TBX18, BIN1, TTLL12, LMNA, IPO5, PRKAR2A, SLC1A3, LDLRAD3, ARHGAP26, ASPM, TK2, NAB1, ZNF320,
HES6, DLC1, HIC2, RNF217, ETV4, TRIB1, SGCB, TM4SF18, KIF26A, SSH1, EFTUD2, LIMCH1, NCAPG2, SUGCT, TFCP2, MEIS3, PAG1, CIP2A, PHC2, PHRF1, SH3TC2, SFXN3, KDM4D, ZC3H10, MPZ,
FAHD2B, IVNS1ABP, ACACA, DENND5A, MS4A15, CSRP2, DZIP3, GCSAM, SYTL3, E2F7, TSPAN7, CSAG3, TNFAIP3, SH2B3, RTN4RL2, ZNF445, DDX3X, TIAM2, PITX2, HOXD4, ZNF775, MAGEA2B, TGFB1I1, CEP120, HMGA1,
STX2, PCBP4, TTLL7, SACK1G, TEX10, SMOX, SPRY2, SPAG5, PDZD8, PRKCA, SHD, SMC3, ZNF655, TRIM72, CLSTN1, TTYH2, MMS19, GTPBP3, MAGI1, TFCP2L1, RAB6B, ARHGEF40, SQSTM1, EMP3, RASGEF1A,
DHX37, EPB41L2, SEC14L4, RPUSD4, MARCKS, TRAF3, RAB3B, IFT54, MIURF, WDR11, ZBTB3, MICB, ESPNL, ACOX1, BOP1, CCNE1, JMJD6, SNAI1, OR51B5, ITPRID2, PANK4, EIF2AK4, PYGL, MAP3K21, PRELID2,
KIF20B, POLD1, CENPF, CERK, HOXB13, ACOT9, ATRIP, ANXA2, USP28, ABCF1, RBMXL2, SLC30A4, CHEK1, USP5, EVA1C, NES, ZBED3, TSR1, NRDC, GABRQ, YLPM1, KNL1, KPNA1, IGF2BP3, TNFSF4,
NTSR1, MSX1, CPOX, SEMA3G, TAF8, TUBB2A, MALT1, UNC13D, PLEKHO2, DOCK7, CUL4A, VSIR, TNNC1, PAQR7, ART5, LRBA, PRKG2, VWA8, CSPG4, NFX1, OSBPL8, ADAM19, AADAC, ERO1B, GSTA1,
HMGA2, FAR2, SMG6, ZNF197, PRAME, ARHGEF12, KLHL42, NTNG2, NKX6-1, GPR162, DBR1, ARHGAP42, NEIL3, TNFRSF8, CCDC171, EDRF1, PLEKHO1, ZNF507, SPRY4, GPR161, WRN, FAM20C, SLC25A27, SLC6A17, PSTPIP2,
SLC30A10, NIN, CDKN2B, ADAMTS6, GSTO2, WDCP, PLEKHM3, LPAR1, MYCBP2, ZNF22, PFKM, NCAPH2, SEC23IP, TLCD3A, CLSPN, MEIOSIN, ARHGEF3, PES1, UPP1, SF1, TRIP12, ANKLE1, HAPLN1, THEMIS2, CCDC71L,
ZNF385B, CHST2, FNTA, SPDYC, LARS1, DNAH6, KLC3, CCDC88C, BCLAF1, EXOC2, SH3RF1, NHS, SACS, NEK1, SOCS4, BRSK2, EPHB6, KIF18A, TCEAL8, DNAAF11, GARIN5A, MSTN, RPE65, CD4, ZDHHC1,
NLRP2, COL4A5, SLC2A9, PWWP3A, ZNF620, HERC5, LRRFIP1, METTL2B, EGR1, GHDC, RBM25, PCDH7, PARM1, XPNPEP1, MBD4, CDCA5, DNAJA4, MAPK12, MSN, PHAF1, COL9A2, HSD11B2, IPO7, SGCE, ERCC8,
SNX9, EIF2B2, VASH1, PELI2, FHAD1, EXOSC10, FKBP5, OR51B4, KRABD2, ARHGAP18, MAT1A, CDCP1, RTKN2, PEAR1, SLFN5, OTUD3, CSTB, PBRM1, ZNF462, GTSF1, HSD17B13, SMARCA1, TPX2, KAT7, AASS,
MAPRE2, ABHD10, STXBP4, CS, MAP3K15, CTR9, DGLUCY, ATP10D, ABLIM1, PCDHB11, CAPN6, PTGER4, TMEM92, TRAP1, SLC5A5, MYOM2, HBG2, GJA1, AADAT, RBM15, ZC3H11B, ALAS1, ACTR8, VARS1, AFG2A,
TUBA4A, CCNJ, TEX19, TUBGCP3, CIBAR1, NPHS1, NDUFS1, GLDC, EPRS1, PGM1, TRPM2, CYBB, IL20RA, TPM2, AP2A2, ADSL, FSTL1, VPS18, EML4, CEP89, TBCE, FAM135A, EIF3A, CSAG2, DDHD1,
IGF2BP1, HBE1, MXRA7, POLRMT, UCK2, FBXL2, TRIM47, RAD51D, UBQLN4, LAMA2, MEOX1, MICOS10-NBL1, EPC1, LIN9, DES, NT5DC3, MYH10, SRRM1, AZIN2, SASS6, PTK2, P2RY1, BCL6B, STK33, GRIN2D,
NEK9, PLPP3, TACC1, ENO2, AIRIM, BMAL2, YOD1, UCHL1, SFMBT1, NMT1, BMS1, CYBRD1, TAF4B, KCNC4, FYRD1, VIRMA, KDM1A, MAFF, RABGGTB, PLCXD2, CHST6, LPIN2, CHAMP1, VCAN, PDE4A,
RGS20, CNTNAP1, GSTT2, APBB1, NCKIPSD, PKD2L1, CC2D2A, PIMREG, CSNK2A2, LAMC3, XK, TMEM200A, USP2, CDA, CCNYL1, METAP1, C2CD2, NR2F1, CYB5D1, SLC12A8, WNT16, PWP2, MVD, SLC35F2, CIMIP2C,
CENPO, DPYSL3, EYA3, ONECUT3, NUP42, MCIDAS, PLA2G7, TMBIM1

Set: GSE234514,GSE234516 2 V 3 PALBOCICLIB HUMAN
Study: GSE234514, GSE234516
